Organism: Homo sapiens
Source: Harmonizome dataset Tahoe Therapeutics Tahoe 100M Perturbation Atlas
Set type: drug perturbation
Association: gene-drug perturbation associations by differential expression of gene following drug perturbation
Measurement: gene expression by RNA-seq

Increased expression (100):
- EZR (ezrin)
- AKAP12 (A-kinase anchoring protein 12)
- ESYT2 (extended synaptotagmin 2)
- HSP90AB1 (heat shock protein 90 alpha family class B member 1)
- ITGA6 (integrin subunit alpha 6)
- ANXA2 (annexin A2)
- GBE1 (1,4-alpha-glucan branching enzyme 1)
- SLC2A1 (solute carrier family 2 member 1)
- DCBLD2 (discoidin, CUB and LCCL domain containing 2)
- SLC5A3 (solute carrier family 5 member 3)
- P4HA1 (prolyl 4-hydroxylase subunit alpha 1)
- ASPH (aspartate beta-hydroxylase)
- MACF1 (microtubule actin crosslinking factor 1)
- SNX9 (sorting nexin 9)
- IGF2BP2 (insulin like growth factor 2 mRNA binding protein 2)
- AHNAK (AHNAK nucleoprotein)
- EMP1 (epithelial membrane protein 1)
- BACE2 (beta-secretase 2)
- ENO1 (enolase 1)
- ERRFI1 (ERBB receptor feedback inhibitor 1)
- GOLGA4 (golgin A4)
- DSPP (dentin sialophosphoprotein)
- MYH9 (myosin heavy chain 9)
- FNIP1 (folliculin interacting protein 1)
- ETNK1 (ethanolamine kinase 1)
- SLC2A3 (solute carrier family 2 member 3)
- HSPA8 (heat shock protein family A (Hsp70) member 8)
- PPFIBP1 (PPFIB scaffold protein 1)
- TPM4 (tropomyosin 4)
- EEF1A1 (eukaryotic translation elongation factor 1 alpha 1)
- RTN4 (reticulon 4)
- FHIP1A (FHF complex subunit HOOK interacting protein 1A)
- ANXA3 (annexin A3)
- ZNF292 (zinc finger protein 292)
- FOS (Fos proto-oncogene, AP-1 transcription factor subunit)
- ARF4 (ARF GTPase 4)
- PTPRN2 (protein tyrosine phosphatase receptor type N2)
- PDGFA (platelet derived growth factor subunit A)
- VMP1 (vacuole membrane protein 1)
- LDHA (lactate dehydrogenase A)
- FRMD5 (FERM domain containing 5)
- TMEM41B (transmembrane protein 41B)
- MYOF (myoferlin)
- CLIP2 (CAP-Gly domain containing linker protein 2)
- PRAG1 (PEAK1 related, kinase-activating pseudokinase 1)
- CANX (calnexin)
- BHLHE40 (basic helix-loop-helix family member e40)
- ANO1 (anoctamin 1)
- ERO1A (endoplasmic reticulum oxidoreductase 1 alpha)
- NKD1 (NKD inhibitor of Wnt signaling pathway 1)
- ANKRD28 (ankyrin repeat domain 28)
- PPP1R15A (protein phosphatase 1 regulatory subunit 15A)
- HSP90AA1 (heat shock protein 90 alpha family class A member 1)
- RPL3 (ribosomal protein L3)
- TPM3 (tropomyosin 3)
- SET (SET nuclear proto-oncogene)
- LRRFIP1 (LRR binding FLII interacting protein 1)
- MACC1 (MET transcriptional regulator MACC1)
- KDM3A (lysine demethylase 3A)
- KPNA4 (karyopherin subunit alpha 4)
- MSN (moesin)
- CD44 (CD44 molecule (IN blood group))
- BNIP3L (BCL2 interacting protein 3 like)
- NDRG1 (N-myc downstream regulated 1)
- PDIA3 (protein disulfide isomerase family A member 3)
- KDM7A (lysine demethylase 7A)
- MGAT5 (alpha-1,6-mannosylglycoprotein 6-beta-N-acetylglucosaminyltransferase)
- PGK1 (phosphoglycerate kinase 1)
- SQSTM1 (sequestosome 1)
- EIF4B (eukaryotic translation initiation factor 4B)
- SDC4 (syndecan 4)
- PALS2 (protein associated with LIN7 2, MAGUK p55 family member)
- IPO7 (importin 7)
- PDIA6 (protein disulfide isomerase family A member 6)
- SEC31A (SEC31 homolog A, COPII component)
- JUN (Jun proto-oncogene, AP-1 transcription factor subunit)
- USP9X (ubiquitin specific peptidase 9 X-linked)
- PPP2R2A (protein phosphatase 2 regulatory subunit Balpha)
- ARHGAP32 (Rho GTPase activating protein 32)
- LMCD1 (LIM and cysteine rich domains 1)
- SLK (STE20 like kinase)
- PSME4 (proteasome activator subunit 4)
- CALU (calumenin)
- BAIAP2L1 (BAR/IMD domain containing adaptor protein 2 like 1)
- SPTY2D1 (SPT2 chromatin protein domain containing 1)
- COBL (cordon-bleu WH2 repeat protein)
- LMO7 (LIM domain 7)
- CORO1C (coronin 1C)
- YEATS2 (YEATS domain containing 2)
- TMF1 (TATA element modulatory factor 1)
- SDK1 (sidekick cell adhesion molecule 1)
- ANLN (anillin, actin binding protein)
- USP24 (ubiquitin specific peptidase 24)
- YWHAZ (tyrosine 3-monooxygenase/tryptophan 5-monooxygenase activation protein zeta)
- TNIK (TRAF2 and NCK interacting kinase)
- CHKA (choline kinase alpha)
- IGFBP3 (insulin like growth factor binding protein 3)
- ITGB1 (integrin subunit beta 1)
- APP (amyloid beta precursor protein)
- PICALM (phosphatidylinositol binding clathrin assembly protein)

Decreased expression (100):
- GAPDH (glyceraldehyde-3-phosphate dehydrogenase)
- TMSB10 (thymosin beta 10)
- RPL35A (ribosomal protein L35a)
- INTS6 (integrator complex subunit 6)
- RPL23 (ribosomal protein L23)
- RPLP2 (ribosomal protein lateral stalk subunit P2)
- RPLP1 (ribosomal protein lateral stalk subunit P1)
- RPS19 (ribosomal protein S19)
- SYT1 (synaptotagmin 1)
- RPS24 (ribosomal protein S24)
- RPS6 (ribosomal protein S6)
- ITPR2 (inositol 1,4,5-trisphosphate receptor type 2)
- RPL12 (ribosomal protein L12)
- RPS3 (ribosomal protein S3)
- RPL26 (ribosomal protein L26)
- RPL5 (ribosomal protein L5)
- RPS13 (ribosomal protein S13)
- RPS4X (ribosomal protein S4 X-linked)
- RPS21 (ribosomal protein S21)
- TPT1 (tumor protein, translationally-controlled 1)
- RPL31 (ribosomal protein L31)
- ACTG1 (actin gamma 1)
- RPL32 (ribosomal protein L32)
- RPL11 (ribosomal protein L11)
- RPS23 (ribosomal protein S23)
- RPL9 (ribosomal protein L9)
- RPL36A (ribosomal protein L36a)
- HNRNPA2B1 (heterogeneous nuclear ribonucleoprotein A2/B1)
- MT2A (metallothionein 2A)
- ROBO1 (roundabout guidance receptor 1)
- RPS11 (ribosomal protein S11)
- RPL37A (ribosomal protein L37a)
- RPS25 (ribosomal protein S25)
- RPL36 (ribosomal protein L36)
- RPL19 (ribosomal protein L19)
- RPL7A (ribosomal protein L7a)
- LUC7L3 (LUC7 like 3 pre-mRNA splicing factor)
- WWOX (WW domain containing oxidoreductase)
- RPL18 (ribosomal protein L18)
- RPS14 (ribosomal protein S14)
- RPL28 (ribosomal protein L28)
- RPL27A (ribosomal protein L27a)
- SLC25A5 (solute carrier family 25 member 5)
- NAP1L1 (nucleosome assembly protein 1 like 1)
- RPS16 (ribosomal protein S16)
- RPL35 (ribosomal protein L35)
- RPS27A (ribosomal protein S27a)
- RPL34 (ribosomal protein L34)
- RPL38 (ribosomal protein L38)
- RPLP0 (ribosomal protein lateral stalk subunit P0)
- RPS29 (ribosomal protein S29)
- RPS5 (ribosomal protein S5)
- DIAPH3 (diaphanous related formin 3)
- RPL37 (ribosomal protein L37)
- RPL8 (ribosomal protein L8)
- SOX4 (SRY-box transcription factor 4)
- HMGA1 (high mobility group AT-hook 1)
- FOXP1 (forkhead box P1)
- TNS3 (tensin 3)
- HNRNPH1 (heterogeneous nuclear ribonucleoprotein H1)
- EEF2 (eukaryotic translation elongation factor 2)
- RPS15 (ribosomal protein S15)
- RPL7 (ribosomal protein L7)
- RPS20 (ribosomal protein S20)
- OXR1 (oxidation resistance 1)
- RPS8 (ribosomal protein S8)
- HMGB1 (high mobility group box 1)
- MAN1A1 (mannosidase alpha class 1A member 1)
- NUDT4 (nudix hydrolase 4)
- MYL12B (myosin light chain 12B)
- YWHAB (tyrosine 3-monooxygenase/tryptophan 5-monooxygenase activation protein beta)
- RACK1 (receptor for activated C kinase 1)
- EIF2S2 (eukaryotic translation initiation factor 2 subunit beta)
- NFATC3 (nuclear factor of activated T cells 3)
- FTL (ferritin light chain)
- SNTB1 (syntrophin beta 1)
- NUCKS1 (nuclear casein kinase and cyclin dependent kinase substrate 1)
- NACA (nascent polypeptide associated complex subunit alpha)
- KHDRBS1 (KH RNA binding domain containing, signal transduction associated 1)
- SMC4 (structural maintenance of chromosomes 4)
- H3-3B (H3.3 histone B)
- SYK (spleen associated tyrosine kinase)
- RNF43 (ring finger protein 43)
- MBD5 (methyl-CpG binding domain protein 5)
- GNAS (GNAS complex locus)
- S100A9 (S100 calcium binding protein A9)
- DEK (DEK proto-oncogene)
- EIF1 (eukaryotic translation initiation factor 1)
- PFN1 (profilin 1)
- PABPN1 (poly(A) binding protein nuclear 1)
- RPS27 (ribosomal protein S27)
- RPS10 (ribosomal protein S10)
- EIF4G3 (eukaryotic translation initiation factor 4 gamma 3)
- ATRX (ATRX chromatin remodeler)
- PHF14 (PHD finger protein 14)
- RPL13A (ribosomal protein L13a)
- ATP5F1E (ATP synthase F1 subunit epsilon)
- RPL27 (ribosomal protein L27)
- SMYD3 (SET and MYND domain containing 3)
- BMP5 (bone morphogenetic protein 5)

Set: Cloxacillin (sodium)_SW480
Cloxacillin (sodium) perturbation in SW480 cell line (Tahoe Therapeutics)
